CPC015 HT29 6H-cgp 71683 hydrochloride-10.0
Homo sapiens, Enrichr library LINCS L1000 Chem Pert

Set type: genes differentially expressed after treatment with a drug or compound
Resource: https://clue.io/

Up-regulated or higher (117):
- AASS (aminoadipate-semialdehyde synthase)
- ABCA5 (ATP binding cassette subfamily A member 5)
- ABI2 (abl interactor 2)
- ABO (ABO, alpha 1-3-N-acetylgalactosaminyltransferase and alpha 1-3-galactosyltransferase)
- ACP1 (acid phosphatase 1)
- ADCYAP1 (adenylate cyclase activating polypeptide 1)
- ADH5 (alcohol dehydrogenase 5 (class III), chi polypeptide)
- ALPK1 (alpha kinase 1)
- AP2S1 (adaptor related protein complex 2 subunit sigma 1)
- APOB (apolipoprotein B)
- APOE (apolipoprotein E)
- ARHGAP12 (Rho GTPase activating protein 12)
- ASRGL1 (asparaginase and isoaspartyl peptidase 1)
- ATP11A (ATPase phospholipid transporting 11A)
- ATP11B (ATPase phospholipid transporting 11B (putative))
- BATF (basic leucine zipper ATF-like transcription factor)
- BOP1 (BOP1 ribosomal biogenesis factor)
- C5 (complement C5)
- CA14 (carbonic anhydrase 14)
- CBFA2T2 (CBFA2/RUNX1 partner transcriptional co-repressor 2)
- CBLL1 (Cbl proto-oncogene like 1)
- CCDC144A (coiled-coil domain containing 144A)
- CCL25 (C-C motif chemokine ligand 25)
- CDH3 (cadherin 3)
- CGGBP1 (CGG triplet repeat binding protein 1)
- CLCNKB (chloride voltage-gated channel Kb)
- CLPX (caseinolytic mitochondrial matrix peptidase chaperone subunit X)
- CNTN1 (contactin 1)
- COL8A2 (collagen type VIII alpha 2 chain)
- COQ8A (coenzyme Q8A)
- CPA4 (carboxypeptidase A4)
- CPED1 (cadherin like and PC-esterase domain containing 1)
- CPS1 (carbamoyl-phosphate synthase 1)
- CRBN (cereblon)
- CRISP1 (cysteine rich secretory protein 1)
- CXCL5 (C-X-C motif chemokine ligand 5)
- CYP2R1 (cytochrome P450 family 2 subfamily R member 1)
- DCAF10 (DDB1 and CUL4 associated factor 10)
- DNAH9 (dynein axonemal heavy chain 9)
- DNMT3L (DNA methyltransferase 3 like)
- DOCK6 (dedicator of cytokinesis 6)
- DSG2 (desmoglein 2)
- DYNC2LI1 (dynein cytoplasmic 2 light intermediate chain 1)
- ELAVL1 (ELAV like RNA binding protein 1)
- EPN2 (epsin 2)
- EPOR (erythropoietin receptor)
- ERLIN1 (ER lipid raft associated 1)
- ESR1 (estrogen receptor 1)
- EZH1 (enhancer of zeste 1 polycomb repressive complex 2 subunit)
- FAM149B1 (family with sequence similarity 149 member B1)
- FBN1 (fibrillin 1)
- FBXL12 (F-box and leucine rich repeat protein 12)
- FCAR (Fc alpha receptor)
- FKBP15 (FKBP prolyl isomerase family member 15)
- FSCN1 (fascin actin-bundling protein 1)
- GPD2 (glycerol-3-phosphate dehydrogenase 2)
- GRID2 (glutamate ionotropic receptor delta type subunit 2)
- GYG1 (glycogenin 1)
- GYS1 (glycogen synthase 1)
- HAX1 (HCLS1 associated protein X-1)
- HNF4G (hepatocyte nuclear factor 4 gamma)
- HNRNPA3 (heterogeneous nuclear ribonucleoprotein A3)
- HSD17B11 (hydroxysteroid 17-beta dehydrogenase 11)
- INHBE (inhibin subunit beta E)
- ITGA10 (integrin subunit alpha 10)
- ITPR1 (inositol 1,4,5-trisphosphate receptor type 1)
- JPT2 (Jupiter microtubule associated homolog 2)
- JUN (Jun proto-oncogene, AP-1 transcription factor subunit)
- KDM4A (lysine demethylase 4A)
- KDM4B (lysine demethylase 4B)
- MAIP1 (matrix AAA peptidase interacting protein 1)
- MNAT1 (MNAT1 component of CDK activating kinase)
- MVB12B (multivesicular body subunit 12B)
- NAXD (NAD(P)HX dehydratase)
- NFIB (nuclear factor I B)
- NOTCH1 (notch receptor 1)
- OGFRL1 (opioid growth factor receptor like 1)
- PDLIM4 (PDZ and LIM domain 4)
- PKP3 (plakophilin 3)
- PLCE1 (phospholipase C epsilon 1)
- PLS1 (plastin 1)
- POLE2 (DNA polymerase epsilon 2, accessory subunit)
- POLR1HASP (POLR1H antisense, pseudogene)
- PPFIBP2 (PPFIB scaffold protein 2)
- PRKAG2 (protein kinase AMP-activated non-catalytic subunit gamma 2)
- PTGES (prostaglandin E synthase)
- RBM15B (RNA binding motif protein 15B)
- REX1BD (required for excision 1-B domain containing)
- RFPL2 (ret finger protein like 2)
- RFX1 (regulatory factor X1)
- RPA2 (replication protein A2)
- SLC30A10 (solute carrier family 30 member 10)
- SMC1A (structural maintenance of chromosomes 1A)
- SNCA (synuclein alpha)
- SORBS3 (sorbin and SH3 domain containing 3)
- TMEM39B (transmembrane protein 39B)
- TRIM13 (tripartite motif containing 13)
- UBQLN2 (ubiquilin 2)
- ZC3H7B (zinc finger CCCH-type containing 7B)
- ZNF783 (zinc finger protein 783)
- ZNF787 (zinc finger protein 787)
- ZNF79 (zinc finger protein 79)
- ZNF839 (zinc finger protein 839)
- ZNF84 (zinc finger protein 84)
- ZNF93 (zinc finger protein 93)
- ZNHIT1 (zinc finger HIT-type containing 1)
- ZNHIT2 (zinc finger HIT-type containing 2)
- ZNHIT3 (zinc finger HIT-type containing 3)
- ZNHIT6 (zinc finger HIT-type containing 6)
- ZNRF4 (zinc and ring finger 4)
- ZP2 (zona pellucida glycoprotein 2)
- ZPBP (zona pellucida binding protein)
- ZRSR2 (zinc finger CCCH-type, RNA binding motif and serine/arginine rich 2)
- ZSCAN12 (zinc finger and SCAN domain containing 12)
- ZSCAN16 (zinc finger and SCAN domain containing 16)
- ZYX (zyxin)
- ZZEF1 (zinc finger ZZ-type and EF-hand domain containing 1)

Down-regulated or lower (27):
- ACKR4 (atypical chemokine receptor 4)
- ADCK2 (aarF domain containing kinase 2)
- AFF1 (ALF transcription elongation factor 1)
- ALDH3A2 (aldehyde dehydrogenase 3 family member A2)
- ATP5MJ (ATP synthase membrane subunit j)
- AURKA (aurora kinase A)
- BCL6 (BCL6 transcription repressor)
- CACNA1I (calcium voltage-gated channel subunit alpha1 I)
- CDC14B (cell division cycle 14B)
- CLTB (clathrin light chain B)
- CMA1 (chymase 1)
- CNOT6 (CCR4-NOT transcription complex subunit 6)
- DSN1 (DSN1 component of MIS12 kinetochore complex)
- EAF2 (ELL associated factor 2)
- EED (embryonic ectoderm development)
- EML3 (EMAP like 3)
- ENPP1 (ectonucleotide pyrophosphatase/phosphodiesterase 1)
- HFE (homeostatic iron regulator)
- ILRUN (inflammation and lipid regulator with UBA-like and NBR1-like domains)
- IQGAP1 (IQ motif containing GTPase activating protein 1)
- LPGAT1 (lysophosphatidylglycerol acyltransferase 1)
- MACF1 (microtubule actin crosslinking factor 1)
- MAP2K7 (mitogen-activated protein kinase kinase 7)
- NRIP1 (nuclear receptor interacting protein 1)
- PLCB3 (phospholipase C beta 3)
- SYNRG (synergin gamma)
- TGFBR2 (transforming growth factor beta receptor 2)
